Organism: Homo sapiens
Source: BioGRID ORCS
Library: H1 CRISPRi (Horlbeck, 2016) (CRISPRi, inhibition, dCas9-BFP-KRAB)
Format: Pool, phenotype screen
Genes scored: 5110
Analysis: MAGeCK-iNC
Study: Leng K (2022), PMID 36303069

Hits (520):
NDUFC2, MTOR, RIPK1, PXK, ITPKB, HLA-B, EPHA2, PTPRA, CHUK, ADORA2A, RPS6KA4, MAP3K7, AURKB, PTGER3, MAP4K4, TAOK1, ABL2, CDK4, PDPK1, THRA, PACSIN2, GIT2, TAB2, CDC25B, ROCK2,
LATS2, HARS1, PTPN14, CDK1, NDUFA9, AKT1, DDX39B, CHRNA7, PTPN5, MAPKAP1, SARS1, CDKN2A, SBF1, FXYD2, MAN2A1, IL6R, ULK1, SSTR5, PIP5K1A, PEAK1, EPRS1, EPM2A, SNRPA, PI4K2A, ROCK1,
KARS1, DDR1, GNAT1, BRAF, MCCC1, GSTO2, MAPKAPK2, IKBKB, FLT4, HGS, IKBKG, CPA1, TAOK2, TLR7, NEK3, PIP4K2C, IDH3A, KAT2A, PDE7B, IDH3B, SV2A, ALDH3B1, ATP4A, AK5, HAGH,
THNSL1, MTM1, BRD3, LY96, NCOA5, NEK9, NMT1, WNK2, ABL1, DGKE, H6PD, HTR7, CFL1, UCKL1, STK10, SAXO4, TRIM33, PPP1R8, KALRN, JAK2, CDK5, DUSP15, DAPK3, CES1, ACVR1,
PRSS1, FTH1, IFNGR1, SIGLEC1, CAMK2D, MTMR10, PRKCH, RIOK1, AKAP8, PRKAA2, CRPPA, MAGI3, SLCO2B1, SIGMAR1, PPA1, LRRK1, ARF6, KCNE1, PTPRE, PTGER1, DHRS4L2, CSAD, NTC, KCNA4, IL2RB,
PRNP, ABCE1, SUCLA2, SRC, PIK3R1, ZAP70, PRKG1, SLC12A4, ADRA2C, SCNN1D, STK35, RAB8B, CERK, MAN1B1, GATM, PRKAR2A, DCPS, AURKC, PAH, KYNU, VRK2, YES1, KCNJ5, PTPN3, TAB1,
WHR1, PTPN18, PPIH, MAP2K7, TXK, MAPK15, MTMR12, PIP5K1C, LMAN1, PLEKHA1, SEC14L3, CEL, STK17B, LRP1, PARK7, CHRND, CHRNE, PHKA1, EPOR, PRKD2, MGAT1, SLC22A8, AK3, TNFSF11, IRAK4,
AKT2, DUSP23, PTPRH, IBTK, CSNK1G2, PYGM, PPP1R7, PARS2, HNF4G, MAP3K15, DAO, AKAP3, GUSB, PPP2R2D, CLPX, MAP3K9, KCNN1, AKAP6, PKM, SERPINB3, DDAH2, PYCR2, TAOK3, STK32B, CACNA1C,
PRAG1, PDE6H, NEK8, PDE7A, MAP3K5, RAMP3, LATS1, NDUFA8, MAT2A, KIF5B, RET, PVR, FOLR3, CTNS, FLT1, KCNK1, HPGDS, ITPKC, SLC13A1, FER, SH3KBP1, LIMK1, NARS1, RPS6KA6, RDH5,
PRODH, OAZ3, CYC1, SIK1, DUSP7, NTRK2, ESRRG, CAST, GABRD, DNASE1, RPS6KA5, CTSL, C1QC, DGKD, PPP2R2A, NADSYN1, NAPB, PTGER2, CSNK1D, CDC42SE2, CLK3, SHMT1, GCK, VKORC1, TRAPPC1,
ERN2, CERKL, MAGI2, MOS, MMP27, EARS2, PTEN, CINP, FES, CROT, DUT, NPR1, GRM4, MMP16, AARS1, CEACAM5, RYK, TUB, PDHB, GAD1, TF, SLC22A5, MTMR4, TTN, UQCR10,
PIK3R4, SUCNR1, MARCKS, DMPK, PPP1R3E, ACSL4, ACY3, HADHA, CCL8, PPP1R1C, F10, CS, HCN2, PHYH, SLC7A8, ADRA2B, ILK, DYRK3, CDK20, EPHA6, PRKX, PTPN2, CDKN2B, EIF2AK1, SEC14L4,
CGA, AKR1A1, GLUD1, MPRIP, PDIK1L, TBK1, SBK2, PKIG, HLA-DRB1, DDR2, FARS2, GSK3B, STK31, CACNA1B, BMPR2, NR1H4, DHPS, EFL1, PARP15, RBP3, MAT1A, PTS, UPP1, PUDP, CLCNKA,
PIP4K2A, PTP4A2, POR, CDC25C, ADRB3, ACVR2B, NEK11, DECR1, MKNK2, PPP4C, RABGGTA, SNRK, MERTK, PIP4K2B, HTR3A, OPRL1, HAL, SORCS3, GLRA1, SIGLEC7, PPP6C, AVPR1B, GAPDH, IGFBP7, PPM1G,
IFNAR2, PCSK2, RBP1, SOD1, RAB9A, ENO3, CAMLG, G6PC3, F13A1, PPP1R11, TYR, MAST1, S100A1, APRT, FECH, CA1, PPP2CA, PAK1, EGLN2, CHRM1, SAR1B, SPEG, CNR2, CDK8, GART,
WNK1, NEDD8-MDP1, ALLC, LARS2, RPS6KA1, CLK1, APOH, PADI2, SERPINB2, SPHK2, PTGIR, GRK4, CNR1, STK38, PDXK, MAPK8IP1, PPAT, CTDP1, PRKAR1B, CALY, GABRG3, PPP1R3B, SLC7A2, TWF2, QPRT,
ZC3HC1, AVPR1A, PTPRK, B4GALT2, TYROBP, PDGFRB, PSPH, SMPD4, PCYT1A, HRH4, VTN, GLYATL2, SDS, SOAT1, GRID2, EPS8L1, COX7A1, STK40, ACP4, NR1I3, GHRHR, CLPS, ARPC5, GLRX2, NDUFA2,
CDC14A, EPN1, RSL24D1, STRADA, PRP4K, ABCC9, UROD, ARL1, HIF1AN, NT5M, PRKAR1A, TNNI3K, MAPKBP1, MMP28, PACSIN3, RAB7A, OXTR, PKMYT1, SLC7A4, SLC36A1, PPP1R10, PPP1CA, MTMR6, CA10, RXRG,
IARS2, PIP, PPP1CC, PPP1R9B, PTK2, SYT2, SLC12A5, COMP, PPP1R37, GRK3, LRAT, CDKN1A, PLPPR2, CSNK2A2, FNTA, MTMR3, ARPC4, INPP5A, SUCLG1, CSNK2B, PAK4, DLD, PPP4R1, WEE1, TLK2,
BMP2K, CDKN1B, GKAP1, B4GALT3, NID1, CDC14B, PGGT1B, CCT3, ARL5B, PPP1R12C, TTK, PPP2R5C, MARK2, ATP6V1B2, PPM1A, PPP2R1A, PPP1R21, PPP1R12A, PTPN1, HMGCS1, B4GALT1, PFN1, PPP1CB, GABBR1, CDKN1C,
SNAP23, ATP6V1C1, INPP4B, HMGCR, PIK3CB, BRD2, PKN2, ACTR2, KAT5, CSK, ATP6V1A, ARPC2, MED1, NRBP1, LSM6, KIF1A, ARPC3, PPP1R1B, PI4KB, AXL

Screen: Regulation of phagocytosis in iAstrocyte, IL-1α+TNF+C1q
Genes with a significant negative gene score are enriched in a population with reduced phagocytosis upon KO in the presence of IL-1a+TNF+C1q, suggesting the gene normally enhances phagocytosis in the presence of cytokines|Genes with a significant positive gene score are enriched in a population with increased phagocytosis upon KO in the presence of IL-1a+TNF+C1q, suggesting the gene normally inhibits phagocytosis in the presence of cytokines
Cells: iAstrocyte (hiPSC-derived astrocyte)
Setup: Cytokine exposure, 24 Hours, IL-1α+TNF+C1q
Phenotype: phagocytosis
